Silenced gene: ZNF440
Species: Homo sapiens
Database: CM4AI KOLF21J CRISPRi Gene Perturbation Atlas, Harmonizome

Up-regulated genes (212):
ABHD14B, ACP4, ADAM15, ADTRP, AKAP6, AKR7A3, ANKFN1, ANKRD53, ASCL5, ASTL, ATF7, B3GAT3, BCO1, C1orf141, C1orf162, C1QL3, C8orf48, C8orf74, CACHD1, CACNA1I, CACNA1S, CALHM5, CAPN14, CAPN9, CCDC175,
CCN3, CCR6, CD1D, CD33, CDH10, CES4A, CGB2, CHST5, CIMAP1D, CLDN14, CNNM1, COL20A1, CPB1, CTRB1, CTSB, CXorf58, CYP1B1, CYP39A1, CYP4B1, CYP4F22, DACT2, DCN, DDX39B, DEFB131A, DESI2,
DGAT1, DLX2, EPCIP, ERCC8, ERICH6, FAM240A, FAM25A, FGFR1OP2, FGR, FIP1L1, FNDC8, FOXC1, FSBP, GARIN1A, GATA3, GATA6, GFI1, GH1, GJA10, GJB3, GLRA3, GMCL2, GMFG, GML, GPR35,
GPR52, GPR55, H2BW2, HACL1, HNRNPA1, HSPB9, HTRA4, IL40, IL5, INSRR, IRAG2, ITGA10, IZUMO1, KCNJ9, KCNMB1, KLHL2, KLHL22, LAMP3, LGSN, LOC124909439, LRTM3, LSMEM2, MAGED4B, MED13L, MED17,
MFAP5, MGA, MISP, MRGPRX3, MS4A6E, MTG1, MYF6, MYL10, MYL4, MYOM3, MYZAP, NANOS3, NAT16, NCF1, NDP, NMBR, NOG, NPAP1, NPC1L1, NPNT, NPPA, NR1H4, NRSN1, NUGGC, OCSTAMP,
OLFM4, OR2A1, OXT, P2RY6, PCDHGC4, PDE6C, PDS5B, PITX1, PIWIL1, PLA2G4E, PNLIPRP2, PNO1, POTEI, PRKN, PRR4, PTPDC1, PTPN14, PTPRH, RABGGTA, RAMP1, RGPD4, RIN3, RNASE9, RPEL1, RRAD,
RSPO3, RTL5, S100A1, S100G, SALL1, SDCBP, SEL1L2, SERPINA5, SERPINB3, SETBP1, SFMBT1, SH3TC1, SHOX, SLC25A23, SLC26A1, SLC2A5, SLC30A4, SLC37A2, SLC39A4, SLC5A11, SLC6A1, SLC6A17, SLFN11, SOST, SOWAHA,
SOX18, SPIN2A, SPINK13, SPRED1, STAP1, STMN4, SVOPL, TAS2R1, TAS2R13, TCF23, TEX19, TEX22, TFAP2A, TFCP2, TG, TLR9, TMEM225B, TMEM229B, TMEM275, TMEM31, TMEM35B, TMPRSS12, TPPP, TPPP3, TRPV6,
TUBB1, UNC93A, VIT, VWA8, WNT16, WNT8B, ZC3H15, ZNF189, ZNF384, ZNF550, ZNF823, ZNG1A
